Set: diethylstilbestrol DB00255 rat GSE4028 sample 2715
Species: Rattus norvegicus
Database: Enrichr library Drug Perturbations from GEO
Study: GSE4028
Set type: genes differentially expressed after treatment with a drug or compound
Resource: http://www.ncbi.nlm.nih.gov/geo/

Up-regulated or higher (285):
Tmed2, Aga, Grik1, Pdia4, Rpl12, Gas5, Btg3, LOC100360491, Srp9, Rpl37a-ps12, Rps2, P4hb, Giot1, Slc35b1, Serp1, Rcn3, Npdc1, Galc, Yipf5, Cope, Eny2, Tent5a, Slc1a5, Tmed9, Chpf,
Mogs, Cdc50a, Rpl22, Eif3l, Sar1a, Ssr1, Galnt5, Asah1, Fam174c, LOC100912996, Krtcap2, Yif1a, Nppc, Cd24, Rps11, Bsg, Bet1, Tpt1, Mt3, Ftl1, Ost4, Ikbip, Adgre5, Rps18, Rpl32,
Cnpy2, Hypk, Atp1b3, Atf4, Atp5mc1, Creld2, Rps23, Cyp20a1, Aldh1l2, Rps7, Rpl18, Cnih1, Pycr1, Slc38a4, Gabarap, Cox7a2l, Reep5, Rpl39l1, LOC363306, Tmem59, Rps21, Sec24d, Rpl15, LOC102556004, Arf1,
Uba52, Ass1, Rpl35, Eef1g, Ndufa1, S100a10, Emb, Rplp1, Rpl21, Selenos, Rps15, C1galt1c1, Cmas, Litaf, Arf4, Asic2, Rrbp1, Nop10, Tmem258, Elovl4, Ssr4, Smco4, Serf2, Prdx4, Maged1,
App, Rack1, Pcolce, Rpl8, Sec13, Sec61b, Praf2, Nucb2, Ginm1, Gpc4, Jpt2, Tmem223, Hsp90b1, Eif3g, Gsto1, Rps2-ps42, Rps26, Rab3d, Rheb, Nnt, Olfml3, S100g, Dusp1, Rps3a, Rpl36a,
Sra1, Pabpc1, Plp2, Cox14, Creb3l1, C20h6orf89, Rexo2, Tmem45a, Pdia3, Rpn2, Arl1, Atp5f1e, Slc39a7, Oat, Rpl14, Ndufb2, Kdelr1, Rps10, Ifi27l2a, Cyb561d2, Srm, Copz2, LOC100363838, G6pd, Atp6ap1,
Dpm3, Zfas1, Gng10, Cd63, Ifi27, Ppp1ca, Tmed10, Sec61g, P3h4, Slc38a10, Sdf4, Hba-a3, Cgref1, Bag1, Rps12, Anapc5, Kdelr2, Arfip2, Selenom, Nme2, Plod3, Sec11c, Rps8, Nudt7, Slc17a6,
Ldha, Syngr2, Smim14, C8h15orf61, LOC689723, Ufm1, Olfm1, Slfn2, Ostc, P3h3, Prkcsh, Erlec1, Tmem208, Rpl23, Alg5, Calr, Gal, Armh4, Manf, Nucb1, Erp29, Rpl29, Rabac1, Cpz, Odc1,
Tram1, Arfgap3, Pcsk6, Surf4, Gpx1, Rpl5, Adipor1, Klk1, Rpl36al1, Eef1b2, Vkorc1, Rpl7a, Clptm1l, Pigx, LOC100909539, Tpp1, Rpl17, LOC100910406, Eef2, Ccng1, Rps25, Pdia6, Tspan13, Dusp26, Mif,
Smpd1, Lgals1, Rpl10a, Golm2, Kdelr3, Rpl4, Gaa, Tmed4, Rpsa, Laptm4a, Aldh18a1, Tvp23b, Fkbp10, Tmem219, LOC501091, Sec11a, Copb1, Hdlbp, Pabpc4, Dnajc3, Uqcrh, Lman2, Tmed3, P4ha1, Mt1a,
Ptprn, Arhgap24, Rcn1, Rplp0, Ivns1abp, Gpx4, Ssr3, Rps3, Srpra, Ssr2, Ppib, Tmem248, Dap, Slc50a1, Fkbp11, Ufsp2, Lman1, Sdf2l1, Rpl18a, Arxes1, Rpl6, Impdh2, Plpp5, Rps28, Rps15a,
Tmem35a, Anapc11, Tceal9, Ctsb, Rell2, Ddost, Nop56, C1qa, Ttc13, Dhrs7

Down-regulated or lower (315):
Bex1, Dynll1, Sdha, Matr3, Ubb, Spint2, Ugdh, Hnrnph1, Vps11, Smim48, Eif4a2, Fmnl2, Polr2k, Rtn1, Sri, Ptprr, Atp6ap2, Zcchc18, Naca, Tusc3, Psmc2, Echdc1, Slf2, Nalcn, Psmb4,
Cdo1, Plat, Ppp2r2b, Hbb-b1, Scg5, Bcas2, Hnrnpk, Cga, Pebp1, Rnaset2, Fshb, mt-Cytb, Zfr, Sdcbp, Sod1, Twsg1, Bmerb1, Nptn, Uqcrb, Dtd1, Psme2, Tspan7, Psmb2, Tmsb15b2, Dlk1,
Sorl1, Tm2d3, Hibadh, Atp5mc3, Clstn1, Hsph1, Btg1, Ids, Fkbp3, Meis2, Sumo1, Hmgn2, Olfm3, Nudt11, Ywhab, Atp5mk, Prkar2b, Pdcd10, Dnaja1, Myh10, Tmem130, Hexim1, Usp14, Scoc, Prxl2a,
Psma6, Pja1, Caly, Cfl1, Ppia, Cetn2, Tsc22d3, Msantd4, Atp5f1c, Sumo3, Nsg2, Nap1l5, Atp6v0c, Coq10b, Emc2, Ndn, Gpm6a, Ctnna1, Ctnnb1, Epcam, LOC678880, Oaz1, mt-Nd2, Sdc2, Tmem176b,
Gh1, Gcsh, Fbxo3, Scg2, Mgp, Pdcd5, Ywhah, Sh3bgrl, Vapa, Tuba1c, Egr1, Akirin1, Mdh1, Crip2, Pcdhga1, Lum, Chmp5, Gabra1, Resp18, Igfbp5, Psma5, Rcan2, LOC100912727, Psmb1, Tshb,
Trim35, Ube2e3, S100a6, Atxn7l3b, Itm2c, Dcaf7, Prmt1, Pon2, Aldh1a1, Rab28, Negr1, Zwint, Skil, LOC102551114, Wdr6, Rpl22l1, Ppp1cc, Sec14l3, Myl12a, Fus, Hnrnpa0, Cisd1, Cbx6, Pgrmc1, Bnip3l,
Maoa, Gbe1, Alcam, Ece1, Fbxo11, Agtr1b, Pcp4, Loxl1, Uba3, Clcn3, Srp14, Stmn1, Cyb5a, Gulp1, mt-Nd1, S100a11, Actg1, Ddx39b, Msmo1, Psme1, Hmgn1, Hspd1, Gnas, Dpysl2, Dcn,
Serinc3, Lrrc58, Rnf14, Rbbp7, Vsnl1, Hbb-bt, Hsp90aa1, Hsp90ab1, Snap25, G3bp2, Ccdc80, Eno1, Arln, Atp1b1, Dsp, Septin7, Ptms, Chga, Slc22a17, Zfand6, Itpr1, Ywhag, mt-Co2, Ap2m1, Lamp2,
Klhl9, Nnat, Klhl7, Psmb7, Pcsk1n, Hsd11b1, Asic4, Sacm1l, Vdac3, Penk, Ugp2, Usp35, Hspa8, Serbp1, Ucp2, Tmsb4x, HBA1, Sub1, Tceal1, Dnaja2, Apc2, Gprasp1, Anp32a, Cst3, Idi1,
Psma1, Atp6v1d, Ubl5, Txnip, Pitx2, Amd1, Mrfap1, Clu, mt-Co1, Serpini1, Prdx1, Tuba4a, Arf3, Pkm, Rab3b, H3f3b, Vdac2, Ppp2cb, Tbca, Zdhhc20, Eif2ak4, Bex4, Bpnt1, Ube2e1, Ptges3,
Txn1, Six6, Anxa2, Eif1, Armcx2, Aldoa, Ndufb9, Sptssa, Tmx3, Dapl1, Cartpt, Hmgcs1, Skp1, Dnajc6, Snrnp27, Atp5pb, Hmgb1-ps33, Hmgn3, Sumo2, Serpina3c, C7h12orf75, Nbea, Ndfip1, Mgst1, Stmn3,
Lhb, Tspan6, Stx7, Epdr1, Ran, Rcn2, Chchd2, Gdi1, Rad21, Itm2b, Ywhae, C1h11orf58, St13, Plekhb1, Ptma, Hpf1, Ddx5, Sostdc1, Uqcr11, Hadhb, Cmpk1, Hnrnpc, Ndufc2, Dynlrb1, Six1,
Npc2, Gprasp2, Rgs2, Arl6, Pfkp, Rnf115, Tsen34, Tmx4, Pcbp2, Cnbp, Sptan1, Uchl1, mt-Nd3, Pou1f1, Rnf146
